CPC013 MCF7 24H-BRD-K64606589-10.0
Homo sapiens, Enrichr library LINCS L1000 Chem Pert

Set type: genes differentially expressed after treatment with a drug or compound
Resource: https://clue.io/

Up-regulated or higher (235):
GSTM1, CPNE6, GRN, CHERP, TNFRSF4, CMPK1, ANXA9, COPZ2, CTNNA1, CSPG4, ARHGAP28, BTD, DPH5, CRISP1, KRT5, ANGPTL2, CRH, TEDC2, CAMK2B, ABCB6, MRPL12, FOXG1, MAP2K2, BRMS1, HCG4B,
CSNK2A1, GP9, APOOL, ADCYAP1, ZNF586, PTK2B, DR1, ABCC3, MTCL2, APOE, RPS16, EDEM3, SLC14A2, NPAS2, ITGB4, ERAL1, C1QB, CLPX, ADAM17, NABP2, CDK10, SMC1A, NPM1, FYN, CCDC144A,
FAS, CACNA1F, GUCY1B1, CAPG, CDO1, DDX52, TIMP2, CTBP2, ACAT2, GNAI3, CCNA1, ABCF3, PTPRF, HEG1, CLDN18, GRM1, AOX1, FSHR, CSF2, NR0B1, FZR1, CPNE3, CA5BP1, DSG2, ALAS1,
COPS7B, HBS1L, DNAJC15, NOX4, CA12, SLC35B1, FAM168B, CHRDL1, KCNK10, ATRX, AKR1C2, NBR1, MPIG6B, CBFA2T2, C1QA, CPN2, LIMCH1, CD3E, RIPOR1, ARIH1, MAP3K4, APBA1, GSC2, ANGPT2, GRK6,
GTF2E2, PRPF18, H2AX, MIA2, CD44, BMP10, FRS2, CRYGB, BAP1, CACNA1D, DMWD, DMTN, KDM6A, MEIS3P1, VCAM1, PNP, PROS1, RASA1, KAT8, KRAS, ABCA5, GK, LHCGR, BAX, ENDOU,
GNAI2, IFT122, ATP6V0A2, CXCR6, HERC6, CEP57, SLC17A7, ZNF91, HMGXB4, CLU, BEST2, ADAM23, HOMER2, ALDH3A2, ANP32A, NTRK2, RAB3GAP2, DKFZP434A062, DTL, NOTCH1, CCNA2, ADAM22, NFIB, COL1A1, ENSA,
GALR2, LOC145678, PID1, GTF2H3, PACSIN3, PPP1R3D, ABI2, PLS1, CLASP2, CDS2, C1orf35, FBXO24, GDF10, ZNF816, TSPOAP1, TAF7L, DPM2, HFE, CEP68, CRYGC, DYRK2, IDH2, CDKN2D, AURKA, OSGIN1,
NCR3, EN2, LEPR, PLPBP, DCTD, DHRS12, ATG3, CCND2, CREBL2, CDKN2A, CTSS, CASQ2, COPS8, COL18A1, DST, CFH, MTMR7, PMVK, SPP1, ZNF862, CD163, CALU, KCNF1, ALDH1B1, VWA7,
DLGAP1, CRYGA, CHGA, EPOR, APBB2, ELP4, GHR, TAF1A, NAXD, CHIT1, DAPK1, ECEL1, PPIG, IGF2R, LAMA3, MPC2, LINC00115, PPP6R1, EPHA3, EI24, HAB1, GUCY1B2, PAGR1, BATF, CLP1,
CYP51A1, CDK13, CLTB, UTP14A, WWC2, FSHB, GP6, NFKB2, C2CD3, CAPN1

Down-regulated or lower (210):
AARS1, AASDHPPT, ABHD17A, ACTB, ACTN4, ACTR2, ACTR5, ADAM12, ADAM28, ADAM5, ADCY1, ADCY2, ADD3, ADGRB1, ADGRE3, ADRA1A, ADSL, AFF1, AGK, AKAP13, ALDOC, AMD1, ANKRD27, AP1M2, APPBP2,
ARAP2, ARHGAP25, ARHGEF12, ARID4B, ARRB1, ARRB2, ARSB, ASB1, ASMT, ATP2A3, ATP2C1, ATP6V1D, ATP9A, B3GALT1, BAHD1, BBS7, BCL6, BCR, BLK, BMP3, BMP5, BRD4, BTF3, BTN3A1, CACNG2,
CALML3, CALR, CAPN3, CAPNS1, CAPRIN1, CAPZB, CBS, CBX3, CCDC93, CCNT2, CD207, CD3G, CD4, CD44, CD6, CD7, CDC14A, CENPC, CENPN, CES3, CHD3, CHD7, CHRNA5, CISD1, CLCA1,
CLCN3, CLIC3, CLTB, CMKLR1, CNOT3, CNOT7, CNTN2, COA1, COBLL1, CRB1, CROCC, CRYBB1, CTNND1, CTRL, CXCR1, CYP1A1, DAXX, DBP, DCAF8, DEGS1, DGCR6L, DIMT1, DMP1, DNAH17, DNAJC4,
DNAJC6, DOCK6, DPH5, DSCC1, DSP, DUS1L, DUSP3, DUSP4, DVL2, EBP, EDF1, EFCAB14, EIF1, ELK4, EML3, EPHA3, EVI2B, EVX1, FAM13A, FBLN2, FBRS, FBXO11, FERMT2, FGB, FGFR2,
FKBP1A, FOXM1, FOXN1, FRMPD1, FRZB, FUBP1, GABRR2, GAPDH, GATA3, GCNT1, GFI1B, GFPT1, GGCX, GLOD4, GNG11, GPR137, GPR161, GRM4, GTF2A2, GUCY1A2, HADH, HCG4, HLA-DMA, HMG20B, HUWE1,
IFNA2, IL1A, ILRUN, JMJD6, KIF14, KLF15, KNG1, LAGE3, LAMP1, LBR, LINC01565, LRCH1, LSR, LZTS1, MNAT1, MOG, MYL9, MYO1F, NALF2, NCK2, NOC2L, NOP14-AS1, NOSIP, NPAS2, NPRL3,
NRF1, OXA1L, P2RY13, P3H2, PCM1, PHGDH, PLK1, PLOD3, POLD4, POP4, PTPRK, RAB3GAP1, RAC2, RFX5, SHB, SKIC2, SLC25A46, SLF2, SMNDC1, STAT5B, SYNE2, TAF6, TCERG1, TIMM17B, TMCO1,
TOP2A, TOX4, TPD52L2, TRAPPC6A, TSPAN3, UBE2L6, UBE3C, USP14, UTP25, ZNF468
